SAFB (DataSet_02_11)
Homo sapiens, KnockTF

Method: differential expression after knockdown or knockout of a transcription factor or cofactor; direction is not given

Most changed genes, in the source's order (500):
ZNF836 SP140 ROCK1P1 MT1G HUNK COL9A3 DNAH11 ADAMTS17 DUOX1 CYP11A1 SLC9A7 CNGB1 AP1M2 ANKRD44 LPP PRSS30P CTTNBP2 ZC3H12D GAB4 DEMA1 DLEC1 CRISPLD2 KLHDC7B TMEM132B MARVELD2
PIWIL2 MEI1 MGAM MSI1 SH2D6 PYROXD2 ACSM2B EFNA5 CAPN11 CDYL2 RIPK3 SLC22A1 AQP7 AHSG ZBTB7C MT1X SERPINE2 PNCK ARHGEF37 TFAP2E SH3TC1 CARMIL3 SLC4A5 SLC7A7 YAP1
NOX5 LDB2 LRRC70 CABLES1 KCNJ16 NTRK3 BTNL3 LRRN3 PDE4D TSHZ3 AGT ARHGEF4 XIRP2 MCTP1 NR2F1 GALNT3 CSMD2 ULK2 HHLA2 LRRN2 FCGBP RPH3A ALDH8A1 FBXO15 ADA2
DLGAP3 RGPD8 AMIGO3 CTHRC1 GRIA2 MMRN1 RPA4 LILRA2 SERF1A KLRK1 NECAB2 ITGB2 DNAI3 P4HTM SLC2A10 RANBP17 LOC100134368 SPMAP2 KNDC1 CAGE1 MGAT4A HAS1 C1orf21 MASP1 NHSL1
MAL2 TTLL6 ST6GALNAC3 CCDC149 AMBP WWC1 RAPGEF4 VSNL1 UCP3 SAXO5 FBN1 KIR3DL3 ADAMTS9 GRAMD1B IGSF9B TRIM9 MN1 ATP8B5P ZFP57 PRSS38 CD72 PTPRM PPFIA4 SPON2 ZNF135
ANO2 HSD17B14 PPP4R4 FZD6 RIMKLA FAM3B KIR2DL1 SCN4B LENG9 TSNAXIP1 RASAL1 PLP1 SLC13A5 DCDC2 DIP2C CCDC141 ALB CATSPERE CSTA ALDOC ZNF568 BHLHE40 HPD RBM44 CASP4
DNAH10 PRRT4 PNPLA3 APOB CCNJL PROX1 GLOD5 SLC6A12 NPR3 NID1 SERPINC1 DMRTC2 DOCK5 PLB1 GALNT17 PCDHGA11 SH3RF2 FGG SERPINA1 CPNE6 ARTN MYCT1 DRD2 TPPP INCA1
LOC100131347 KRTCAP3 AQP6 BEST3 TRIM60 B3GAT1 HPCA ABCC3 BDH1 HOXC13 IFFO1 SEMA3G ARAP2 LZTS1 MEFV CPE PRPH2 THAP10 MTUS2 KCNH3 HEY2 PLCZ1 C16orf86 DPYD FAM106A
SLC23A1 CD69 LTBP2 SYS1-DBNDD2 PFKFB4 CILP2 DMKN SARDH WFDC3 DGKI ADHFE1 RBMS2 P4HA1 TULP2 PTPRN2 ZNF667 IGF2 NBEA MESP2 MDGA1 SIGLEC6 ROPN1L SCUBE2 H2AC4 SYNGR4
TNFRSF11A FMN2 PLPP7 MDGA2 CFAP96 SAMD9L WFS1 CYP26A1 MCF2L YBX2 TTC22 GAS7 VCAN RASGRF1 CRMP1 APOH HAS3 IGFBP5 SIPA1L2 CRISPLD1 DPPA4 GJA3 MTTP RTN1 NUP210L
NR3C2 TSPYL5 MTRNR2L8 PKD1L3 PIPOX APOA1 PDK3 FGD3 DTNA FGD4 HOXC4 SERPINE1 PAEP FRMD1 DRC3 GSDME DCST1 LOC442028 SYNPO UNC5C RUNX3 LY75 CDHR2 FRAS1 LYPD5
ZFR2 IL4I1 GABRG2 STAT4 DNAAF8 LINC03040 SLIT1 H19 IFI27 SOX30 DPYSL4 NOTCH3 UBASH3B LRRC24 CD70 TFAP2B MAMLD1 EYA4 GUCY1A2 TRIM17 CTLA4 AQP2 XKR6 CD34 GNG4
TRIM73 PRTG CYP1A1 ARHGEF5 UACA MYH15 GHR IL17REL CES1 FABP1 TRIML2 LOXL2 DSC3 SOX13 CDH22 MYRIP SYNPO2 S1PR5 CAPN3 ISG20 CLU FUT1 RPGRIP1 CACNA1H PAPLN
NDRG4 FLT1 STMN4 SLC6A4 FGF18 TNFRSF4 TREML4 DPY19L2P3 KRT15 HLF ZFHX2 LINC02897 GCNT1 GNRH2 ADAMTS10 LMTK1 FAM178B CTSE OLFML2B KRT13 NDRG1 TSC22D3 P2RX1 MTUS1 INSIG1
BSN PCP2 LRRC27 TMEM45A MYLK COL5A3 FER1L4 ZNF516 PLS3 RGS9 DPYSL3 CNTN3 SLC4A3 PAPPA2 HPCAL4 COL5A1 DSC1 GLS2 MYOM3 CPA5 GRM2 SLC45A2 LIPC RBMXL2 FGA
TRHR AIFM3 SORCS2 RTN4RL1 HRH1 ZNF853 EGR1 ARC CPZ SYTL1 SPAG17 SLC25A34 ENO2 DLK1 SPAG4 CORIN PNRC1 S100A2 APOC4 TMEM63C KIF4B ARMH3 ABCC2 CPNE5 HSD17B13
HLA-DPA1 SLC2A14 NAALADL2 SLFN13 GPR137B HHIPL2 LOC100268168 MMP17 FSTL4 CDK14 SLC39A5 KIT ENTHD1 PMFBP1 GDAP1 MGAT5B CHGB CCKBR ARG2 PCSK9 HSPB6 PLAAT1 HCST WDR54 CAPN5
HMGCS1 CEACAM1 AMOT TTLL9 ANO3 ABCA10 GALNT14 GRIN2C SOHLH1 FSD2 NCCRP1 HSH2D CLDN23 SIGLEC14 RUNX2 FJX1 PABPN1L KLF2 ZNF793 GZMB CD79A SSPOP SLC22A17 MATN2 SLC12A8
DNALI1 ICOSLG SDC1 DENND3 IZUMO1 EPHA2 VIPR1 KLHL29 GDF1 PDGFRA ALPK3 DAB2IP RASGEF1B IL17RD PNLDC1 TMEM100 CD14 PIWIL3 LCN12 LOC344967 CTSO DACH1 TEX28 SLC16A3 DDIT4
C2orf78 TEX14 HPSE ITGA3 LOC648987 FCGR2B LEMD1 CCNG2 HSPA6 GDF9 CITED4 CATSPER1 ATP6V1C2 MCC C2orf72 SYT15 KLRC3 FERMT2 DHDH WWTR1 SP5 TMEM232 FAAH PDGFRB PPP1R3C
